Organism: Homo sapiens
Source: Enrichr library HDSigDB Human 2021
Set type: gene signatures collected for Huntington's disease research
Resource: https://www.hdinhd.org/

Genes (65):
- ADCY5 (adenylate cyclase 5)
- ANKRD35 (ankyrin repeat domain 35)
- ANKS1B (ankyrin repeat and sterile alpha motif domain containing 1B)
- ASXL1 (ASXL transcriptional regulator 1)
- BAG6 (BAG cochaperone 6)
- BAIAP2 (BAR/IMD domain containing adaptor protein 2)
- BRINP1 (BMP/retinoic acid inducible neural specific 1)
- CACNB2 (calcium voltage-gated channel auxiliary subunit beta 2)
- CACTIN (cactin, spliceosome C complex subunit)
- CASP8AP2 (caspase 8 associated protein 2)
- CELF1 (CUGBP Elav-like family member 1)
- CHMP4C (charged multivesicular body protein 4C)
- CHN1 (chimerin 1)
- CHRM1 (cholinergic receptor muscarinic 1)
- CKB (creatine kinase B)
- CNR1 (cannabinoid receptor 1)
- DDIT4L (DNA damage inducible transcript 4 like)
- EEF1A2 (eukaryotic translation elongation factor 1 alpha 2)
- EHMT2 (euchromatic histone lysine methyltransferase 2)
- EIF4G1 (eukaryotic translation initiation factor 4 gamma 1)
- EPB41 (erythrocyte membrane protein band 4.1)
- GNAO1 (G protein subunit alpha o1)
- GPM6B (glycoprotein M6B)
- HS6ST3 (heparan sulfate 6-O-sulfotransferase 3)
- IQSEC2 (IQ motif and Sec7 domain ArfGEF 2)
- KCNAB1 (potassium voltage-gated channel subfamily A regulatory beta subunit 1)
- KCNH3 (potassium voltage-gated channel subfamily H member 3)
- KLF11 (KLF transcription factor 11)
- KRT9 (keratin 9)
- LRFN4 (leucine rich repeat and fibronectin type III domain containing 4)
- MAPK4 (mitogen-activated protein kinase 4)
- MYO5C (myosin VC)
- MYT1L (myelin transcription factor 1 like)
- NEDD4L (NEDD4 like E3 ubiquitin protein ligase)
- PHACTR1 (phosphatase and actin regulator 1)
- PHYHIP (phytanoyl-CoA 2-hydroxylase interacting protein)
- PLD3 (phospholipase D family member 3)
- PLEKHA5 (pleckstrin homology domain containing A5)
- PLK2 (polo like kinase 2)
- POM121 (POM121 transmembrane nucleoporin)
- POM121B (POM121 transmembrane nucleoporin B (pseudogene))
- POM121C (POM121 transmembrane nucleoporin C)
- PPP2R5D (protein phosphatase 2 regulatory subunit B'delta)
- PRKCE (protein kinase C epsilon)
- RAI1 (retinoic acid induced 1)
- RBM15 (RNA binding motif protein 15)
- SAMD1 (sterile alpha motif domain containing 1)
- SCO1 (synthesis of cytochrome C oxidase 1)
- SEMA7A (semaphorin 7A (JohnMiltonHagen blood group))
- SIK1 (salt inducible kinase 1)
- SLC23A2 (solute carrier family 23 member 2)
- SNTB2 (syntrophin beta 2)
- SREBF2 (sterol regulatory element binding transcription factor 2)
- SRPK1 (SRSF protein kinase 1)
- SRRT (serrate, RNA effector molecule)
- SYT10 (synaptotagmin 10)
- TCTN2 (tectonic family member 2)
- TMEM121B (transmembrane protein 121B)
- TRIM46 (tripartite motif containing 46)
- UTP23 (UTP23 small subunit processome component)
- WNT8B (Wnt family member 8B)
- YLPM1 (YLP motif containing 1)
- ZBTB18 (zinc finger and BTB domain containing 18)
- ZBTB46 (zinc finger and BTB domain containing 46)
- ZMYND8 (zinc finger MYND-type containing 8)

Gene set: Genes Down-Regulated In iSPNs Of 3 Mon HdhQ170 Vs HdhQ20 PMID32681824
Study: PMID:32681824
